Organism: Mus musculus
Source: Enrichr library RNA-Seq Disease Gene and Drug Signatures from GEO
Set type: genes differentially expressed between conditions of a GEO RNA-seq study
Resource: http://www.ncbi.nlm.nih.gov/geo/

Up-regulated or higher (498):
Abcd2, Acly, Acta1, Acta2, Actb, Actg1, Actn3, Actn4, Adam10, Adamts2, Adrb3, Aebp1, Aff4, Agps, Agrn, Ahnak, Aldoa, Amotl1, Anapc5, Angptl4, Ano1, Anpep, Anxa1, Anxa2, Anxa6,
Aoc3, Apc, Aplp2, Apobec3, Apoe, Apol6, App, Aqp1, Areg, Arhgap29, Arhgef12, Arrb1, Atp11a, Atp13a3, Atp1a1, Atp2a1, Atp2a2, Atp5f1a, Atp5f1b, Axl, BC005537, Bgn, C1s1, C4b, Calm1,
Calm2, Calr, Canx, Cap1, Capns1, Caprin1, Cav1, Cav2, Cavin1, Cavin2, Cbx6, Ccdc80, Ccl6, Ccnl2, Cd164, Cd24a, Cd34, Cd36, Cd74, Cd81, Cd9, Cdc42, Cdh1, Celsr2, Cfd,
Cfl1, Chd4, Ckm, Clec3b, Clic4, Clk1, Clstn1, Cltc, Clu, Cmklr1, Col16a1, Col1a1, Col1a2, Col3a1, Col4a1, Col4a2, Col5a1, Col6a1, Col6a3, Col7a1, Copa, Cpd, Cped1, Csde1, Csnk1a1,
Csrp1, Ctdsp2, Ctnna1, Ctnnb1, Ctnnd1, Ctr9, Ctsb, Cxadr, Cyp1b1, Nopchap1, Dab2, Dag1, Dcn, Ddb1, Ddx17, Ddx3x, Ddx5, Ddx6, Deptor, Dgat2, Dlc1, Dmbt1, Dnaja1, Dpt, Dst,
Dstn, Dync1h1, Eef1a1, Eef1b2, Eef1g, Eef2, Ehd2, Ehf, Eif1, Eif3a, Eif4a1, Eif4b, Eif4g1, Eif4g2, Eln, Epb41l2, Epcam, Erbb3, Erbin, Ets2, Etv6, F13a1, Fads3, Fat1, Fbln2,
Fbn1, Fbxo32, Fcgbp, Fermt2, Fgfr1, Flna, Flnb, Fmr1, Fosl2, Fstl1, Fth1, Ftl1, Fus, Fzd4, G6pdx, Gan, Gapdh, Gas6, Gata3, Glul, Gm10163, Gm10275, Gm15500, Gm28438, Gm42927,
Gm7336, Gnai2, Gnas, Gnb1, Gng12, Gpam, Gpx3, Gpx4, Gsn, H2-Aa, H2-Ab1, H2-Eb1, H3f3a, H3f3b, Hdlbp, Hectd1, Hif1a, Hmgb1, Hmgcs1, Hnrnpa2b1, Hnrnpa3, Hnrnpf, Hnrnph1, Hnrnpk, Hnrnpu,
Hnrnpul2, Hp, Hsp90aa1, Hsp90ab1, Hsp90b1, Hspa1a, Hspa1b, Hspa4, Hspa5, Hspa8, Hspg2, Hsph1, Htra1, Htra3, Huwe1, Idh1, Ifi205, Igfbp4, Igfbp5, Igfbp6, Igfbp7, Il4ra, Il6st, Inmt, Iqgap1,
Irs1, Itgb1, Itgb5, Itih5, Itm2b, Kif1b, Kif1c, Kit, Klf6, Klhdc7a, Krt18, Krt19, Krt8, Ktn1, Lama5, Lamc1, Lamp1, Lamp2, Laptm4a, Lars2, Lasp1, Ldha, Leng8, Lep, Lima1,
Lipe, Lpgat1, Lpp, Lrg1, Lrp1, Ltbp3, Lyve1, Maged1, Map4, Marcks, Mat2a, Mbnl2, Mcam, Mfge8, Mmp2, Morf4l1, Mprip, Mrc1, Msn, mt-Cytb, mt-Nd5, mt-Nd6, Mtss2, Muc15, Mybpc2,
Mycbp2, Myh1, Myh11, Myh4, Myh9, Mylpf, Myl6, Mylk, Myo1c, Nabp1, Naca, Nap1l1, Nckap1, Ndrg2, Neb, Nedd4, Nfat5, Nfe2l1, Nfib, Nfix, Nid1, Nisch, Nnat, Noct, Npm1,
Npr3, Nrbp2, Nrip1, Ntrk2, Nucleolin, Nudt4, Numa1, Ogn, Ogt, Oxtr, P4hb, Pabpc1, Pank3, Pdgfra, Pdia3, Pdzd2, Pfkfb3, Pgd, Pgr, Phldb1, Pi16, Picalm, Pik3r1, Pkm, Plec,
Plekhb1, Plin1, Plin4, Plpp3, Pnpla3, Ppia, Ppp1cb, Ppp2r5a, Prelp, Prlr, Prrc2a, Prrc2b, Prrc2c, Psap, Ptma, Ptn, Ptprf, Pvalb, Pygm, Qsox1, Rack1, Rbm39, Rhoa, Rhoq, Rin2,
Rmnd5a, Rock2, Rpl10, Rpl13, Rpl13a, Rpl17, Rpl18, Rpl18a, Rpl19, Rpl21, Rpl23a, Rpl26, Rpl29, Rpl3, Rpl31, Rpl32, Rpl35a, Rpl4, Rpl6, Rpl7, Rpl7a, Rpl8, Rpl9, Rplp0, Rplp1,
Rplp2, Rps10, Rps11, Rps12, Rps14, Rps15, Rps15a, Rps17, Rps18, Rps19, Rps2-ps10, Rps20, Rps24, Rps25, Rps26, Rps27, Rps27a, Rps3, Rps3a1, Rps4x, Rps5, Rps6, Rps6ka3, Rps8, Rps9,
Rpsa, Rrbp1, Ryr1, Scd2, Scn7a, Serbp1, Serinc3, Serpinb6a, Serpinf1, Serping1, Serpinh1, Sf3b1, Sh3d19, Sidt2, Slc12a2, Slc38a6, Slc5a3, Slc5a5, Slc7a2, Slmap, Smarca2, Sncg, Sned1, Snrnp70, Son,
Sox10, Sparc, Sparcl1, Spon1, Sptan1, Sptbn1, Sqstm1, Srebf1, Srrm2, Srsf3, Srsf5, Srsf6, St3gal1, Stat3, Stat5a, Steap4, Sun2, Tagln, Tax1bp1, Tenm4, Tgfbi, Tgfbr2, Tgfbr3, Tgm2, Thbd,
Thbs1, Thbs2, Timp2, Timp3, Tkt, Tln1, Tmbim6, Tmed3, Tmem176b, Tmsb4x, Tnnc2, Tnni2, Tnnt3, Tns1, Tns2, Tnxb, Tpm1, Tpm2, Tpt1, Tpt1-ps3, Trarg1, Trip12, Trp53inp2, Trps1, Tsc22d1,
Ttn, Tuba1a, Tuba1b, Txnip, Ubb, Ubc, Ube2d3, Ucp2, Utrn, Vcl, Vcp, Vim, Vmp1, Wdr1, Wfdc18, Wnk1, Xbp1, Xdh, Ywhae, Ywhag, Ywhaz, Zfp36l1, Zmiz1

Down-regulated or lower (496):
Adissp, Pclaf, Bkgd, Depp1, 9330159F19Rik, 9930111J21Rik2, Aacs, Abca1, Abcg1, Abhd5, Acaa1b, Acaa2, Acaca, Acacb, Acad11, Acadl, Acadm, Acadvl, Acap1, Acat2, Acer2, Aco2, Acp5, Acsl1, Acsm3,
Acss3, Acvr1c, Adam12, Adam23, Adamts12, Adamts4, Adcy3, Adgra2, Adhfe1, Adipoq, Adipor2, Adpgk, Adtrp, Agap1, Agap2, Agpat2, Aifm2, Ak2, Akna, Alas2, Alcam, Aldh1a7, Aldh4a1, Aldh6a1, Als2cl,
Alx4, Angptl2, Anln, Aox1, Apmap, Apol7c, Aqp7, Arhgap4, Arhgap45, Arhgap9, Arhgdib, Arl4a, Arxes2, Nat8l, Atosa, Atp1a2, Atp1a3, B2m, Bag4, Baiap3, Bcat2, Bcl11b, Bin2, Bmper, Bnip3,
Bscl2, Bst2, Btla, C2cd2l, C3, Ca3, Cacna1g, Ca5b, Card11, Cat, Cbr1, Ccbe1, Ccl11, Ccl19, Ccl21a, Ccl22, Ccl5, Ccr7, Cd163, Cd19, Cd2, Cd209b, Cd22, Cd28, Cd300lg,
Cd37, Cd3e, Cd3g, Cd4, Cd5, Cd52, Cd53, Cd6, Cd72, Cd79a, Cd79b, Cd8a, Cd8b1, Cdo1, Cep85, Ces1d, Ces1f, Chchd10, Chp1, Chpt1, Chrdl1, Chst1, Chst2, Chst3, Chsy1,
Cidea, Cidec, Cited1, Clca3a2, Clec2i, Clmp, Clstn3, Cmbl, Cntn1, Col14a1, Col18a1, Col27a1, Col5a2, Col6a6, Coro1a, Cox6a1, Cpt1b, Cr2, Crat, Creb3l1, Crispld1, Crls1, Csn1s2a, Ctsd, Cxcl13,
Cyb5b, Cyfip2, Cyp2e1, Ddhd2, Ddit4, Dgat1, Dgka, Dgkd, Dio2, Dlat, Dock2, Dpp4, Dpyd, Dram2, Echdc1, Eci1, Efemp1, Egflam, Egln3, Egr2, Ehhadh, Elmod2, Elovl5, Elovl6, Emilin1,
Enpep, Epb41l1, Ephx2, Epsti1, Etfb, Ets1, Etv4, F2r, Faah, Fabp4, Fah, Fam13a, Fam25a, Fam78a, Fasn, Fbxo21, Fcer2a, Fcmr, Fgb, Fgg, Fkbp9, Fmnl1, Fn1, Frem1, Gbp10,
Gbp11, Gbp4, Gbp6, Gcnt4, Gfra2, Gimap1, Gimap3, Gimap4, Gimap6, Gimap8, Glb1l2, Glycam1, Gm10240, Gm12191, GM13225, Gm13370, Mtrnr2l7, Gm2a, Gvin-ps6, Gvin4, Gnpat, Golm1, Gpat3, Gpat4, Gpt2,
Gpx8, Gramd1b, Grap2, Gria3, Gsta3, Gsto1, Gyg1, H2-DMb2, H2-K1, H2-Ob, H2-Q10, H2-Q6, H2-Q7, H2-T24, Hacl1, Hadh, Hadha, Hadhb, Hba-a1, Hba-a2, Hbb-bs, Hbb-bt, Hcar1, Hcar2, Hibch,
Hjurp, Hmga1, Hmgcs2, Hsd17b12, Ifi203, Ighd, Ighm, Igkc, Ikzf1, Ikzf3, Il15ra, Il16, Il21r, Il27ra, Il2rg, Il33, Il34, Il4i1, Il6ra, Il7r, Inpp4b, Insig1, Irf4, Irf7, Irf8,
Irgm2, Itgal, Itgb7, Itih2, Itk, Kbtbd11, Kcnk3, Kif21b, Klb, Klf15, Klhl6, Krt77, Laptm5, Lat, Lbh, Lck, Lef1, Lfng, Lgals3bp, Limd2, Lpin1, Lpl, Ltb, Ltf, Ly6a,
Ly9, Mafb, Map4k1, Map4k2, Mcf2l, Mdh1, Mfng, Mgll, Mgst1, Mical2, Mknk2, Mmd, Mmp14, Mmp19, Mmp28, Mndal, Mocs1, Mpc2, Ms4a1, Ms4a4b, Ms4a6b, mt-Atp6, mt-Co1, mt-Co3, mt-Nd1,
mt-Nd2, mt-Nd3, Mup10, Mup13, Mup14, Mup16, Mup17, Mup18, Mup19, Mup5, Mup7, Mup9, Myo1g, N4bp2l1, Ncoa4, Negr1, Net1, Nlrc3, Nlrc5, Nnmt, Npc1, Npc2, Nxnl1, Nxph3, Oaf,
Oas2, Oasl2, Opn3, Orm1, Pax5, Pck1, Pcx, Pde3b, Pde4d, Pde7b, Pdhx, Pdk1, Pdk2, Pdk4, Per1, Phospho1, Piezo2, Pik3cd, Pim1, Pir, Pla2g12a, Plac8, Pltp, Pnpla2, Pon3,
Postn, Pou2af1, Ppa1, Ppara, Ppargc1a, Ppp1r1a, Prdx3, Prkar2b, Prnp, Prxl2a, Psat1, Psd4, Ptafr, Ptger3, Ptpn4, Ptpn6, Ptprc, Ptprcap, Pttg1, Ifi213, Pygl, Ifi209, Rac2, Rasa3, Rasal3,
Rasgrp1, Rasgrp2, Retsat, Ripor2, Robo1, S1pr1, S1pr3, Samd5, Sash3, Scd1, Scnn1a, Scp2, Sdc1, Sdha, Selenbp1, Selenop, Sell, Selplg, Sema7a, Sephs2, Serpina3g, Serpine1, Sfxn1, Sh2b2, Sh2d2a,
Sh3glb2, Sh3pxd2a, Shisa5, Siglec1, Siglecg, Sla, Slc1a3, Slc1a5, Slc22a4, Slc25a1, Slc25a20, Slc25a51, Slc27a1, Slc27a2, Slc36a2, Slc43a1, Slc4a4, Slc7a10, Slco2a1, Slit2, Smpd3, Sod1, Sorl1, Sort1, Sowahc,
Sp100, Sp110, Spib, Spn, Srpx, St3gal6, Stat1, Stk17b, Stom, Sult1a1, Svep1, Syne3, Tbc1d10c, Tbx2, Tcf7, Tecr, Thrsp, Timp1, Tjp1, Tmed5, Tmem120b, Tmem135, Tmprss2, Tnc, Top2a,
Tppp, Trac, Traf3ip3, Trbc1, Trbc2, Treml2, Trim9, Tst, Ttyh2, Txlng, Ucp1, Upk3a, Vcan, Vnn3, Vwa3a, Vwa8, Wdfy4, Wfdc2, Wnt2, Xlr3b, Zfp703

Gene list: miR21 Mammary gland Knockout GSE50068
Study: GSE50068
